Gene list: CPC009 PC3 6H-BRD-K14788918-10.0
Species: Homo sapiens
Database: Enrichr library LINCS L1000 Chem Pert
Set type: genes differentially expressed after treatment with a drug or compound
Resource: https://clue.io/

Up-regulated or higher (13):
AASS, ADAM10, ADH5, ANO10, APEH, BPESC1, CASP10, CD40, CRTC3, CRY2, DPYSL4, FLJ42627, GRN

Down-regulated or lower (6):
ATF1, CDK10, HNRNPH3, HUS1, MPP3, PGAM1
